Organism: Homo sapiens
Source: Harmonizome dataset Carcinogenome Chemical Perturbation Carcinogenicity Signatures
Set type: small molecule perturbation
Association: gene-small molecule perturbation associations by differential expression of gene following small molecule perturbation
Measurement: gene expression by L1000 assay

Increased expression (29):
PNKP, SSBP2, COMP, KIF5C, INPP4B, NGRN, GNA15, TXNL4B, TBC1D31, RPL39L, EPHX2, ACAA1, SRC, CRELD2, NFKBIE, UBE2J1, ITIH3, TBX2, CADM1, FRZB, TLR1, CAMTA1, PPEF1, SLC15A3, PNMA8A,
EYA1, CRABP1, THSD7A, CHIT1

Decreased expression (16):
ITGAE, CNDP2, GDF15, NSDHL, BASP1, MSN, CETN2, STAT1, TM9SF2, SCYL3, F8A2, CD81, UQCR10, DYNC1H1, P2RX5, UPF3B

Gene set: CRCGN015_MCF10A.WT.HP_24H:D17
n-butyl chloride 34.33 um perturbation at 24 h in MCF10A.WT.HP (Carcinogenome)
